# BRD-K88378636_withaferin-a_HCC515_24_h_3.33_um

Organism: Homo sapiens
Source: Harmonizome dataset LINCS L1000 CMAP Signatures of Differentially Expressed Genes for Small Molecules
Set type: small molecule perturbation
Association: gene-small molecule associations by differential expression of gene following small molecule perturbation
Measurement: gene expression by L1000 assay

Increased expression (134):
VAT1, MAOA, MAPKAPK2, ST3GAL5, ALAS1, 1060P11.3, ABHD2, DDIT3, FOXD1, AKR1C1, CX3CR1, HSPA6, NPC1, ADRB2, RCAN1, SET, AKR1C2, G6PD, CYP1A1, HTATIP2, MIR22HG, PMP22, CHMP1B, CYP1B1, TPD52L1,
PIR, SLC7A11, PPBP, USP6NL, GATA3, ACSL1, IDS, CD9, SERPINI1, SPRR1A, NKX3-1, AAK1, SQSTM1, HSPH1, ATP6V1C1, UBXN7, ABHD4, ODC1, NEFL, S100A11, MCOLN1, ZFP36, CD163, NR1D2, NPL,
CYLD, NMRK1, CXCL14, ADM, LPIN1, RB1CC1, SPP1, HMOX1, SFN, SERTAD2, CNOT4, SPOCK1, RND3, RIOK3, FOSL1, HSPB8, DAB2, TSPYL5, CDC42EP3, PLD3, USP14, PDLIM4, PLIN2, PTX3, IGFBP6,
ME1, ITGA6, SH3BGRL3, RYBP, P4HA2, GCLC, AHNAK2, CTSL, TRIO, LTF, GCLM, PKP1, ELL2, PHLDA1, POPDC3, GARS1, TENT5A, HAPLN1, PLPP3, SECISBP2L, HSPA1A, ASNS, RRAGC, CHI3L1, TXNRD1,
GSTA1, ATF4, THBS4, CTSB, WIF1, MMP3, NQO1, ATP6V1G1, UGDH, CYB5R1, EGR1, RIT1, TNFRSF12A, LGALS8, CHI3L2, KLHL24, SLC30A1, GADD45A, TPP1, DKK1, KLF6, DNAJB1, FCGR3B, TMBIM6, DNAJB2,
SAT1, RBKS, BAG3, MERTK, MLLT11, TNPO1, SH3BGR, CTSA, AKAP8L

Decreased expression (186):
COL3A1, MAPK13, TNS3, OBSL1, SPARCL1, IRS2, RFC3, TFRC, NEK2, LUM, DEPP1, CD200, DHFR, AGR2, STMN1, TGM2, ECT2, ATP1B1, MEIS1, SCGB2A1, PCNA, IFITM1, TSPAN8, CFI, PDGFRA,
CDKN2C, NEDD9, CRIP2, STS, GUCY1B1, NUP85, CKB, PGM1, KIF18B, ACTG2, DLK1, IFITM2, DEPTOR, TMEM97, KRT8, PNMA2, CSTA, SRGN, THAP11, MSLN, CP, TMX4, RARRES1, CXCL9, PON2,
CCL20, TUSC3, SCARB1, CCNE2, DPYD, MGP, LIG1, KIF20A, PTGDS, LTB, AREG, NNT, COL4A1, NUSAP1, ID4, PLAAT4, MUC16, TIMELESS, IGFBP3, SFRP1, MYBL2, SLC24A3, ALB, THBS2, FCGBP,
FGA, COL1A2, PCCB, SLC25A6, LOC100505650, UBR7, INAVA, PLAT, ASRGL1, RAB31, CD44, LCN2, JUP, MAD2L1, ZFPM2, ITPR1, AMIGO2, POLE2, B3GNT1, IGL, PAPSS2, RBM3, IGFBP2, SPRY1, MREG,
TMT1A, MCM2, GPER1, LGALS3BP, NR2F1, CEACAM7, CXCL10, CAPN1, TIAM1, ISYNA1, RBP1, CXCL8, AHCY, NR4A2, IFITM3, FEN1, RRM2, PEG10, SEMA3C, SLC4A4, PEG3, TOP2A, MCM4, CD24, ADD3,
LITAF, PXDN, ENC1, SPDEF, ZWINT, SULF1, PDLIM3, FGG, MEIS2, POSTN, MCM3, MMD, CDKN2A, IPO5, PBX1, IGFBP5, COL15A1, SPARC, PAICS, C7, LMNB1, CDK2, PXMP2, ALDH7A1, SIK1,
OLFM4, MDK, IGFBP7, SPON1, TSPAN12, PRKAR2B, TFPI2, VCAN, TMSB15A, GPRC5A, GINS1, CHGB, GSTM3, ROBO1, DCN, HNMT, TF, DPYSL2, PCLAF, PTK2B, MSH6, CDK1, DEFB1, SERPINA1, CXCL2,
TYMS, GBP1, SYNE2, NBEA, CFH, ACTA2, NR2F2, GJA1, EDNRA, STAR, C3
